# prednisone-1897

Organism: Homo sapiens
Source: Harmonizome dataset CMAP Signatures of Differentially Expressed Genes for Small Molecules
Set type: small molecule perturbation
Association: gene-small molecule associations by differential expression of gene following small molecule perturbation
Measurement: gene expression by microarray

Increased expression (100):
- ACACB (acetyl-CoA carboxylase beta)
- ACVR1B (activin A receptor type 1B)
- ADCY9 (adenylate cyclase 9)
- AGRP (agouti related neuropeptide)
- AHCYL2 (adenosylhomocysteinase like 2)
- ALG13 (ALG13 UDP-N-acetylglucosaminyltransferase subunit)
- ANKRD12 (ankyrin repeat domain 12)
- APBB2 (amyloid beta precursor protein binding family B member 2)
- B4GALT4 (beta-1,4-galactosyltransferase 4)
- BAG4 (BAG cochaperone 4)
- BCLAF1 (BCL2 associated transcription factor 1)
- BDNF (brain derived neurotrophic factor)
- BMPR1A (bone morphogenetic protein receptor type 1A)
- C2CD2L (C2CD2 like)
- CDS1 (CDP-diacylglycerol synthase 1)
- CHML (CHM like Rab escort protein)
- CLIP4 (CAP-Gly domain containing linker protein family member 4)
- CNNM4 (cyclin and CBS domain divalent metal cation transport mediator 4)
- DGCR11 (DiGeorge syndrome critical region gene 11)
- DHRS2 (dehydrogenase/reductase 2)
- EIF5B (eukaryotic translation initiation factor 5B)
- ESRRA (estrogen related receptor alpha)
- FBXO2 (F-box protein 2)
- FOSL2 (FOS like 2, AP-1 transcription factor subunit)
- GMEB1 (glucocorticoid modulatory element binding protein 1)
- GOLGA1 (golgin A1)
- GPR21 (G protein-coupled receptor 21)
- HIF1AN (hypoxia inducible factor 1 subunit alpha inhibitor)
- HMGN5 (high mobility group nucleosome binding domain 5)
- HTATSF1 (HIV-1 Tat specific factor 1)
- HTR6 (5-hydroxytryptamine receptor 6)
- ID2 (inhibitor of DNA binding 2)
- IL22RA1 (interleukin 22 receptor subunit alpha 1)
- IL6R (interleukin 6 receptor)
- IL6ST (interleukin 6 cytokine family signal transducer)
- INA (internexin neuronal intermediate filament protein alpha)
- ING4 (inhibitor of growth family member 4)
- IRGQ (immunity related GTPase Q)
- KCNJ14 (potassium inwardly rectifying channel subfamily J member 14)
- KCNQ1 (potassium voltage-gated channel subfamily Q member 1)
- KLF12 (KLF transcription factor 12)
- KLHL24 (kelch like family member 24)
- KRABD4 (KRAB domain containing 4)
- LCT (lactase)
- LETM1 (leucine zipper and EF-hand containing transmembrane protein 1)
- LLGL1 (LLGL scribble cell polarity complex component 1)
- LMF1 (lipase maturation factor 1)
- MAGOHB (mago homolog B, exon junction complex subunit)
- MAN1A1 (mannosidase alpha class 1A member 1)
- MARK4 (microtubule affinity regulating kinase 4)
- MAST3 (microtubule associated serine/threonine kinase 3)
- MBD3 (methyl-CpG binding domain protein 3)
- MED7 (mediator complex subunit 7)
- MICALL1 (MICAL like 1)
- MINDY3 (MINDY lysine 48 deubiquitinase 3)
- MMP14 (matrix metallopeptidase 14)
- MRM1 (mitochondrial rRNA methyltransferase 1)
- MTF2 (metal response element binding transcription factor 2)
- N4BP1 (NEDD4 binding protein 1)
- NBL1 (NBL1, DAN family BMP antagonist)
- NCAM1 (neural cell adhesion molecule 1)
- NPAS2 (neuronal PAS domain protein 2)
- OPRPN (opiorphin prepropeptide)
- PLEKHG3 (pleckstrin homology and RhoGEF domain containing G3)
- PPDPF (pancreatic progenitor cell differentiation and proliferation factor)
- PPFIA3 (PPFI scaffold protein A3)
- PRDX2 (peroxiredoxin 2)
- PTP4A1 (protein tyrosine phosphatase 4A1)
- RAB4B (RAB4B, member RAS oncogene family)
- RIOK3 (RIO kinase 3)
- RRP12 (ribosomal RNA processing 12 homolog)
- SECISBP2 (SECIS binding protein 2)
- SEMA3F (semaphorin 3F)
- SLC22A14 (solute carrier family 22 member 14)
- SLC25A24 (solute carrier family 25 member 24)
- SLC33A1 (solute carrier family 33 member 1)
- SLC7A11 (solute carrier family 7 member 11)
- SMG7 (SMG7 nonsense mediated mRNA decay factor)
- SOCS5 (suppressor of cytokine signaling 5)
- SRC (SRC proto-oncogene, non-receptor tyrosine kinase)
- SREBF2 (sterol regulatory element binding transcription factor 2)
- TCEA2 (transcription elongation factor A2)
- TCF7L2 (transcription factor 7 like 2)
- TFPI (tissue factor pathway inhibitor)
- TIMM50 (translocase of inner mitochondrial membrane 50)
- TMEM97 (transmembrane protein 97)
- TMOD1 (tropomodulin 1)
- TNFRSF25 (TNF receptor superfamily member 25)
- TPRA1 (transmembrane protein adipocyte associated 1)
- TPST2 (tyrosylprotein sulfotransferase 2)
- TRAPPC14 (trafficking protein particle complex subunit 14)
- TRIO (trio Rho guanine nucleotide exchange factor)
- TSC2 (TSC complex subunit 2)
- TSKU (tsukushi, small leucine rich proteoglycan)
- USF2 (upstream transcription factor 2, c-fos interacting)
- WIPI1 (WD repeat domain, phosphoinositide interacting 1)
- ZC3H7B (zinc finger CCCH-type containing 7B)
- ZMYND8 (zinc finger MYND-type containing 8)
- ZNF43 (zinc finger protein 43)
- ZNF767P (zinc finger family member 767, pseudogene)

Decreased expression (97):
- CALCOCO1 (calcium binding and coiled-coil domain 1)
- DARS2 (aspartyl-tRNA synthetase 2, mitochondrial)
- BACE1 (beta-secretase 1)
- EPN3 (epsin 3)
- SLC2A9 (solute carrier family 2 member 9)
- CLK3 (CDC like kinase 3)
- SMYD5 (SMYD family member 5)
- RCOR3 (REST corepressor 3)
- RCL1 (RNA terminal phosphate cyclase like 1)
- STX4 (syntaxin 4)
- TOMM22 (translocase of outer mitochondrial membrane 22)
- GLOD4 (glyoxalase domain containing 4)
- HCFC2 (host cell factor C2)
- ARMC7 (armadillo repeat containing 7)
- CTAGE9 (CTAGE family member 9)
- TAC3 (tachykinin precursor 3)
- DNMT3B (DNA methyltransferase 3 beta)
- BAK1 (BCL2 antagonist/killer 1)
- DHRS3 (dehydrogenase/reductase 3)
- VPS39 (VPS39 subunit of HOPS complex)
- AUH (AU RNA binding methylglutaconyl-CoA hydratase)
- PSG4 (pregnancy specific beta-1-glycoprotein 4)
- GRM4 (glutamate metabotropic receptor 4)
- EXTL2 (exostosin like glycosyltransferase 2)
- PFDN1 (prefoldin subunit 1)
- GNB1L (G protein subunit beta 1 like)
- PIGA (phosphatidylinositol glycan anchor biosynthesis class A)
- RHBDF2 (rhomboid 5 homolog 2)
- TINF2 (TERF1 interacting nuclear factor 2)
- STK25 (serine/threonine kinase 25)
- CD53 (CD53 molecule)
- MMP9 (matrix metallopeptidase 9)
- CCDC28A (coiled-coil domain containing 28A)
- TMEM230 (transmembrane protein 230)
- KDM5C (lysine demethylase 5C)
- CROT (carnitine O-octanoyltransferase)
- TMED1 (transmembrane p24 trafficking protein 1)
- UBE2L6 (ubiquitin conjugating enzyme E2 L6)
- SUN2 (Sad1 and UNC84 domain containing 2)
- ZNF654 (zinc finger protein 654)
- GSTT1 (glutathione S-transferase theta 1)
- NT5C (5', 3'-nucleotidase, cytosolic)
- IFIT3 (interferon induced protein with tetratricopeptide repeats 3)
- TPST1 (tyrosylprotein sulfotransferase 1)
- PSKH1 (protein serine kinase H1)
- FAM86B1 (family with sequence similarity 86 member B1 (gene/pseudogene))
- ZIM2 (zinc finger imprinted 2)
- CSNK2A2 (casein kinase 2 alpha 2)
- MGMT (O-6-methylguanine-DNA methyltransferase)
- QTRT2 (queuine tRNA-ribosyltransferase accessory subunit 2)
- IRF2BP1 (interferon regulatory factor 2 binding protein 1)
- PTBP2 (polypyrimidine tract binding protein 2)
- DNAJB6 (DnaJ heat shock protein family (Hsp40) member B6)
- P3H1 (prolyl 3-hydroxylase 1)
- ISYNA1 (inositol-3-phosphate synthase 1)
- RNF144A (ring finger protein 144A)
- DECR2 (2,4-dienoyl-CoA reductase 2)
- ETV4 (ETS variant transcription factor 4)
- FAM222B (family with sequence similarity 222 member B)
- ERI3 (ERI1 exoribonuclease family member 3)
- ANKRD11 (ankyrin repeat domain 11)
- PIGN (phosphatidylinositol glycan anchor biosynthesis class N)
- NFKB1 (nuclear factor kappa B subunit 1)
- MX1 (MX dynamin like GTPase 1)
- SCYL2 (SCY1 like pseudokinase 2)
- CCNA1 (cyclin A1)
- ERCC2 (ERCC excision repair 2, TFIIH core complex helicase subunit)
- NUDT1 (nudix hydrolase 1)
- BCKDHA (branched chain keto acid dehydrogenase E1 subunit alpha)
- TMEM242 (transmembrane protein 242)
- MOXD1 (monooxygenase DBH like 1)
- PSAT1 (phosphoserine aminotransferase 1)
- ERMP1 (endoplasmic reticulum metallopeptidase 1)
- PPP1R26 (protein phosphatase 1 regulatory subunit 26)
- ZNF394 (zinc finger protein 394)
- KLC2 (kinesin light chain 2)
- YAF2 (YY1 associated factor 2)
- OR7E156P (olfactory receptor family 7 subfamily E member 156 pseudogene)
- CCNT1 (cyclin T1)
- ELP3 (elongator acetyltransferase complex subunit 3)
- COPS7B (COP9 signalosome subunit 7B)
- ZMYM3 (zinc finger MYM-type containing 3)
- TSPAN32 (tetraspanin 32)
- CDK5 (cyclin dependent kinase 5)
- GNA12 (G protein subunit alpha 12)
- WASHC5 (WASH complex subunit 5)
- DRG1 (developmentally regulated GTP binding protein 1)
- ALDOC (aldolase, fructose-bisphosphate C)
- PARM1 (prostate androgen-regulated mucin-like protein 1)
- ANTKMT (adenine nucleotide translocase lysine methyltransferase)
- NEDD4 (NEDD4 E3 ubiquitin protein ligase)
- TPCN1 (two pore segment channel 1)
- ZFAND3 (zinc finger AN1-type containing 3)
- BTNL3 (butyrophilin like 3)
- ZNF32 (zinc finger protein 32)
- IL2RB (interleukin 2 receptor subunit beta)
- ABITRAM (actin binding transcription modulator)
